Organism: Homo sapiens
Source: Harmonizome dataset Tahoe Therapeutics Tahoe 100M Perturbation Atlas
Set type: drug perturbation
Association: gene-drug perturbation associations by differential expression of gene following drug perturbation
Measurement: gene expression by RNA-seq

Increased expression (71):
- CD55 (CD55 molecule (Cromer blood group))
- TRIO (trio Rho guanine nucleotide exchange factor)
- FNDC3B (fibronectin type III domain containing 3B)
- NCOA3 (nuclear receptor coactivator 3)
- PDE4D (phosphodiesterase 4D)
- ATXN1 (ataxin 1)
- VMP1 (vacuole membrane protein 1)
- DST (dystonin)
- SMYD3 (SET and MYND domain containing 3)
- VIM (vimentin)
- PDE10A (phosphodiesterase 10A)
- RBPJ (recombination signal binding protein for immunoglobulin kappa J region)
- PRRC2C (proline rich coiled-coil 2C)
- KMT2C (lysine methyltransferase 2C)
- PTK2 (protein tyrosine kinase 2)
- KDM5B (lysine demethylase 5B)
- PABPC1 (poly(A) binding protein cytoplasmic 1)
- ANXA2 (annexin A2)
- SPTBN1 (spectrin beta, non-erythrocytic 1)
- RPL23 (ribosomal protein L23)
- NAP1L1 (nucleosome assembly protein 1 like 1)
- RPS12 (ribosomal protein S12)
- P4HA1 (prolyl 4-hydroxylase subunit alpha 1)
- PITPNC1 (phosphatidylinositol transfer protein cytoplasmic 1)
- JMJD1C (jumonji domain containing 1C)
- NAMPT (nicotinamide phosphoribosyltransferase)
- RERE (arginine-glutamic acid dipeptide repeats)
- CANX (calnexin)
- HNRNPA2B1 (heterogeneous nuclear ribonucleoprotein A2/B1)
- ZNF292 (zinc finger protein 292)
- NRG3 (neuregulin 3)
- DSCAM (DS cell adhesion molecule)
- NPAS2 (neuronal PAS domain protein 2)
- GBE1 (1,4-alpha-glucan branching enzyme 1)
- KMT2E (lysine methyltransferase 2E (inactive))
- MBD5 (methyl-CpG binding domain protein 5)
- ACTN4 (actinin alpha 4)
- SETD5 (SET domain containing 5)
- ERRFI1 (ERBB receptor feedback inhibitor 1)
- SPAG9 (sperm associated antigen 9)
- SBF2 (SET binding factor 2)
- BRIP1 (BRCA1 interacting DNA helicase 1)
- RTN4 (reticulon 4)
- GPC6 (glypican 6)
- TRA2A (transformer 2 alpha homolog)
- ACTG1 (actin gamma 1)
- MAML3 (mastermind like transcriptional coactivator 3)
- SLC2A3 (solute carrier family 2 member 3)
- ZFAND3 (zinc finger AN1-type containing 3)
- RPL31 (ribosomal protein L31)
- ASPH (aspartate beta-hydroxylase)
- IGFBP3 (insulin like growth factor binding protein 3)
- PRKCA (protein kinase C alpha)
- TBC1D22A (TBC1 domain family member 22A)
- ERO1A (endoplasmic reticulum oxidoreductase 1 alpha)
- RPS3 (ribosomal protein S3)
- PRELID2 (PRELI domain containing 2)
- TPT1 (tumor protein, translationally-controlled 1)
- SREK1 (splicing regulatory glutamic acid and lysine rich protein 1)
- MYOF (myoferlin)
- RPL17-C18orf32 (RPL17-C18orf32 readthrough)
- LRP1B (LDL receptor related protein 1B)
- CARD16 (caspase recruitment domain family member 16)
- ARHGEF12 (Rho guanine nucleotide exchange factor 12)
- MEF2A (myocyte enhancer factor 2A)
- ARID1B (AT-rich interaction domain 1B)
- CALM1 (calmodulin 1)
- MT2A (metallothionein 2A)
- CCNI (cyclin I)
- OGA (O-GlcNAcase)
- FTH1 (ferritin heavy chain 1)

Decreased expression (81):
GAPDH, PTMA, FN1, NDRG1, HSPA5, TMSB10, SEMA3A, AGAP1, IGF2, NKD1, HSP90AA1, LMO7, RACK1, PGK1, AP3B1, MAML2, MYCBP2, ROBO2, IGFBP5, ITGB1, UBC, ARID4B, PARD3, EEF2, EGR1,
MYO1E, NUP58, YWHAZ, HERC4, PALM2AKAP2, RPS13, SYT1, MON2, CHD9, RPLP2, SLC38A1, PTGS2, COL19A1, HSP90AB1, IMMP2L, INTS6, SLC38A2, LDHA, ENO1, RPL37A, WWP2, WAC, HSP90B1, TMTC2, SRPK2,
RPS27A, RLF, ADAM10, POLR2A, PDLIM5, NSMCE2, MKLN1, PTPRM, HNRNPC, FTL, MYH9, ZBTB20, TIMP3, RSRC2, GOLGA4, CMIP, PKM, EPS8, PNISR, ABL2, RPS6, KCNMA1, ATP2B1, DCBLD2, RPL26,
AKAP9, RABGAP1L, FNIP1, NAV2, RASA3, PDIA3

Set: Canagliflozin (hemihydrate)_NCI-H596
Canagliflozin (hemihydrate) perturbation in NCI-H596 cell line (Tahoe Therapeutics)
